# Bestatin (hydrochloride)_NCI-H596

Organism: Homo sapiens
Source: Harmonizome dataset Tahoe Therapeutics Tahoe 100M Perturbation Atlas
Set type: drug perturbation
Association: gene-drug perturbation associations by differential expression of gene following drug perturbation
Measurement: gene expression by RNA-seq

Bestatin (hydrochloride) perturbation in NCI-H596 cell line (Tahoe Therapeutics)

Increased expression (88):
IGF2 SEMA3A EFNA5 TBC1D22A ERRFI1 EPS8 EGFR GPHN TXNRD1 PTPRM MYO1E ANKRD12 SYT1 INTS6 AGAP1 SPTBN1 CMIP SLTM NKD1 DSCAM MT2A CARD16 FNIP1 TAF15 DNAJC5
PCBP2 TMTC2 EGR1 SLC38A2 RABGAP1L PCDH11X RERE AKAP9 FTL NEBL HNRNPC ASPH PSD3 PLCB1 STAT1 MAML2 TAS2R14 GPRC5A PRKCA NPM1 NAV2 FNDC3B IMMP2L MSI2 APP
ERO1A PDE4D RABGEF1 PUM2 MGAT5 PHLDA1 KANSL1 GSK3B HNRNPA2B1 SOD2 EHBP1 NIPBL GNPDA1 RPLP2 PDE10A ABL2 TTC3 DIAPH2 TTC17 RBPJ PTK2 HSP90AA1 SMARCC1 LMO7 HSPD1
TMEM165 TRIO NGLY1 USP34 MBD5 FAT1 HMGA2 MMAB JMJD1C CD55 LDHA MORF4L2 RSF1

Decreased expression (74):
HSPA5, VIM, RPL35A, EXT1, IGFBP3, KMT2C, PABPC1, GOLGA4, RPS6, ROBO2, MACF1, FN1, EEF2, ACTG1, TNS3, PGK1, VMP1, HSP90B1, NDRG1, ZNF292, RPS8, MED13, PDLIM5, GAPDH, LIMS1,
WSB1, ACTN4, GCC2, P4HA1, LOC102724023, CANX, KMT2E, NFAT5, SMYD3, GPC6, ITGB1, DST, YWHAZ, ZFAND3, COG5, NALF1, TPM4, NAP1L1, IGF2BP2, ANKHD1, RICTOR, RPL19, RPS12, PKM, EZR,
TMSB10, TBC1D5, ARID1B, AHNAK, MYCBP2, XPO1, ITGA2, ANXA2, MBNL1, AKAP13, RPL37A, TBL1XR1, RPL11, PTMA, DCBLD2, HSP90AB1, SLC2A1, MED13L, SPAG9, P4HB, GBE1, ELOF1, ZBTB20, EIF3H
